Organism: Homo sapiens
Source: Harmonizome dataset LINCS L1000 CMAP Signatures of Differentially Expressed Genes for Small Molecules
Set type: small molecule perturbation
Association: gene-small molecule associations by differential expression of gene following small molecule perturbation
Measurement: gene expression by L1000 assay

Increased expression (26):
- RCBTB2 (RCC1 and BTB domain containing protein 2)
- EIF5A (eukaryotic translation initiation factor 5A)
- MEST (mesoderm specific transcript)
- ALOX5 (arachidonate 5-lipoxygenase)
- SERPINA1 (serpin family A member 1)
- MYBL1 (MYB proto-oncogene like 1)
- EXT1 (exostosin glycosyltransferase 1)
- DIPK1A (divergent protein kinase domain 1A)
- JCHAIN (joining chain of multimeric IgA and IgM)
- TBL1XR1 (TBL1X/Y related 1)
- POU2AF1 (POU class 2 homeobox associating factor 1)
- CD40 (CD40 molecule)
- RGCC (regulator of cell cycle)
- 1060P11.3
- MME (membrane metalloendopeptidase)
- VCAN (versican)
- QPCT (glutaminyl-peptide cyclotransferase)
- TRIB2 (tribbles pseudokinase 2)
- IGL (immunoglobulin lambda locus)
- MNDA (myeloid cell nuclear differentiation antigen)
- FGFR2 (fibroblast growth factor receptor 2)
- EEF1A2 (eukaryotic translation elongation factor 1 alpha 2)
- LOC100505650
- CD93 (CD93 molecule)
- PDZK1IP1 (PDZK1 interacting protein 1)
- ST6GAL1 (ST6 beta-galactoside alpha-2,6-sialyltransferase 1)

Decreased expression (26):
- ATP2B4 (ATPase plasma membrane Ca2+ transporting 4)
- BEX3 (brain expressed X-linked 3)
- CALM1 (calmodulin 1)
- CD59 (CD59 molecule (CD59 blood group))
- DACH1 (dachshund family transcription factor 1)
- EFNB2 (ephrin B2)
- EGFR (epidermal growth factor receptor)
- FAM30A (family with sequence similarity 30 member A)
- FOLR1 (folate receptor alpha)
- GOLIM4 (golgi integral membrane protein 4)
- IFI27 (interferon alpha inducible protein 27)
- IL13RA2 (interleukin 13 receptor subunit alpha 2)
- IL6R (interleukin 6 receptor)
- LRRN3 (leucine rich repeat neuronal 3)
- MAP7 (microtubule associated protein 7)
- NRIP1 (nuclear receptor interacting protein 1)
- PLTP (phospholipid transfer protein)
- PRDX4 (peroxiredoxin 4)
- QDPR (quinoid dihydropteridine reductase)
- RPS11 (ribosomal protein S11)
- SLC27A2 (solute carrier family 27 member 2)
- SRPX (sushi repeat containing protein X-linked)
- TENT5A (terminal nucleotidyltransferase 5A)
- TIMP3 (TIMP metallopeptidase inhibitor 3)
- TSPAN13 (tetraspanin 13)
- ZFP36L2 (ZFP36 like 2 zinc finger CCCH-type)

Gene list: BRD-K83509924_-666_A375_6.0_h_10.0_um
